CPC016 ASC 24H-dihydrosamidin-10.0
Homo sapiens, Enrichr library LINCS L1000 Chem Pert

Set type: genes differentially expressed after treatment with a drug or compound
Resource: https://clue.io/

Up-regulated or higher (34):
APOOL, ATP6V0A1, CNDP2, CTNNAL1, CTSE, CXCR4, DCUN1D4, DTNA, GNL3L, HAVCR1, HNRNPH2, ID4, IFNA2, ITPR1, KLHL35, KRT10, LCK, LLPH, MARS1, MVB12B, NUDT21, OGT, PRPF4, REEP5, RRP1B,
TBC1D1, TM6SF1, ULK2, ZKSCAN5, ZNF10, ZNF768, ZNF821, ZNF862, ZWILCH

Down-regulated or lower (49):
- PKLR (pyruvate kinase L/R)
- CCDC59 (coiled-coil domain containing 59)
- FBXL12 (F-box and leucine rich repeat protein 12)
- DLG3 (discs large MAGUK scaffold protein 3)
- AFF1 (ALF transcription elongation factor 1)
- ERC2 (ELKS/RAB6-interacting/CAST family member 2)
- SIKE1 (suppressor of IKBKE 1)
- SSTR3 (somatostatin receptor 3)
- PLXNA1 (plexin A1)
- CLDN7 (claudin 7)
- GMNN (geminin DNA replication inhibitor)
- ASGR2 (asialoglycoprotein receptor 2)
- SLC22A1 (solute carrier family 22 member 1)
- IGFBP1 (insulin like growth factor binding protein 1)
- CNKSR1 (connector enhancer of kinase suppressor of Ras 1)
- CLN3 (CLN3 lysosomal/endosomal transmembrane protein, battenin)
- ZNF839 (zinc finger protein 839)
- RPP38 (ribonuclease P/MRP subunit p38)
- CACNA1I (calcium voltage-gated channel subunit alpha1 I)
- RPL18 (ribosomal protein L18)
- WIPI1 (WD repeat domain, phosphoinositide interacting 1)
- SLC3A2 (solute carrier family 3 member 2)
- CDHR1 (cadherin related family member 1)
- HTR3A (5-hydroxytryptamine receptor 3A)
- SLC25A16 (solute carrier family 25 member 16)
- HGFAC (HGF activator)
- HOXA10 (homeobox A10)
- EDA2R (ectodysplasin A2 receptor)
- EXO5 (exonuclease 5)
- GTF2F1 (general transcription factor IIF subunit 1)
- DNAJC4 (DnaJ heat shock protein family (Hsp40) member C4)
- AKAP1 (A-kinase anchoring protein 1)
- DHX30 (DExH-box helicase 30)
- CDKN2D (cyclin dependent kinase inhibitor 2D)
- SLC1A4 (solute carrier family 1 member 4)
- POLE2 (DNA polymerase epsilon 2, accessory subunit)
- CASP6 (caspase 6)
- SLC38A6 (solute carrier family 38 member 6)
- H4C4 (H4 clustered histone 4)
- APOE (apolipoprotein E)
- RFX1 (regulatory factor X1)
- GHITM (growth hormone inducible transmembrane protein)
- SRPK3 (SRSF protein kinase 3)
- DPM2 (dolichyl-phosphate mannosyltransferase subunit 2, regulatory)
- CASKIN2 (CASK interacting protein 2)
- ATP5PD (ATP synthase peripheral stalk subunit d)
- RFPL2 (ret finger protein like 2)
- ATP13A1 (ATPase 13A1)
- GULP1 (GULP PTB domain containing engulfment adaptor 1)
